# Genes Down-Regulated In Friedreich Ataxia iPSCs Expression Vs Mel1 P52 Cell Line GSE22651

Organism: Mus musculus
Source: Enrichr library HDSigDB Mouse 2021
Set type: gene signatures collected for Huntington's disease research
Resource: https://www.hdinhd.org/

Genes (1642):
Aamp, Aasdhppt, Aass, Abcd3, Abhd12b, Abhd17b, Abracl, Acaa2, Acat1, Acbd7, Acot1, Acot10, Acot4, Acot8, Acox1, Acsl1, Acsm3, Acta1, Actr3, Actrt3, Acyp1, Adad2, Adam10, Adamts4, Adgrg2,
Adh5, Adi1, Adm, Adra2a, Adra2b, Aebp2, Aff1, Aff4, Agl, Agmat, Agrp, Ahsp, Aifm3, Ak2, Ak4, Ak6, Akap1, Akap12, Akap7, Aktip, Aldh1b1, Aldh1l2, Aldh6a1, Alg13, Alg5,
Alox15, Ammecr1l, Amz2, Anapc1, Anapc15-ps, Ank3, Ankle1, Ankrd10, Ankrd33, Ankrd34b, Ankrd35, Ankrd40, Anp32a, Anxa3, Ap1ar, Ap1b1, Ap1m2, Ap3s1, Apip, Apoo, Appl1, Aqp11, Aqp4, Arfgef1, Arfgef3,
Arhgap12, Arhgap22, Arhgap36, Arhgap42, Arhgef12, Arhgef16, Arhgef5, Arid2, Arid4b, Arl4a, Arl5a, Arl5b, Arl6, Arl6ip1, Arl6ip5, Arl8b, Armcx1, Arnt, Arpc5, Arpp19, Arrb1, As3mt, Ascc3, Asgr1, Asns,
Asphd1, Ass1, Aste1, Atad1, Ate1, Atf1, Atf4, Atg3, Atg4c, Atg5, Atmin, Atp11b, Atp11c, Atp2c1, Atp6ap2, Atp6v0a4, Atp6v1c1, Atp6v1h, Atxn1, AW551984, Azin1, B2m, B3galnt1, B4galt4, B4galt6,
Bag4, Bbs9, Bcas2, Bccip, Bckdhb, Bcl11a, Bcl2, Bcl2l10, Bcl6b, Bdh1, Bdnf, Becn1, Bex6, Bicd1, Bik, Birc6, Blmh, Bloc1s5, Blvrb, Bmi1, Bmp2k, Bmp7, Bmyc, Bnc2, Borcs7,
Brca1, Brwd1, Bsn, Btbd1, Btbd7, Btf3l4, Btg3, Btn2a2, Btrc, Bub1b, Bub3, C1galt1c1, C2cd2, C2cd5, Cables1, Cabyr, Cacybp, Cadps2, Calca, Camk2g, Capg, Capn1, Caprin1, Card11, Carmil1,
Cars2, Casp3, Casp6, Cast, Cat, Cavin3, Cbl, Cblc, Cbr1, Cbx3, Cbx4, Ccdc169, Ccdc18, Ccdc186, Ccdc25, Ccdc32, Ccdc43, Ccdc90b, Ccdc91, Ccl28, Ccn2, Ccnc, Ccng1, Ccnh, Ccp110,
Cct3, Cct4, Cct7, Cd19, Cd200, Cd247, Cd2ap, Cd40, Cd44, Cd46, Cd55, Cd72, Cd83, Cd84, Cd9, Cdc14a, Cdc16, Cdc50a, Cdc50b, Cdin1, Cdk1, Cdk6, Cdk7, Cdkn1b, Cdo1,
Cdr2, Cenph, Cenpn, Cenpq, Cenpu, Cep128, Cep57, Cers2, Cetn3, Cfap20dc, Cfap300, Cfap44, Cfd, Cfdp1, Cflar, Cga, Chac1, Chac2, Chaf1b, Chchd1, Chchd2l2, Chchd4, Chchd7, Chd6, Chga,
Chka, Chml, Chmp2b, Chmp3, Chmp4c, Chordc1, Chp2, Chpt1, Chst13, Chst9, Ciao2a, Cideb, Cirsr, Ckap2, Clcn6, Cldn14, Cldn3, Cldn4, Clic4, Clock, Clpx, Cltc, Cmtm4, Cmtm7, Cnbp,
Cnmd, Cnot1, Cnot6l, Cnot7, Cnot8, Cntn1, Coa5, Coa6, Coasy, Cobl, Coch, Cog3, Col1a2, Colec11, Comt, Coprs, Cops2, Coq3, Cox7a1, Cplane1, Cpm, Cpne8, Cpsf2, Cpt1a, Cr2,
Creb3, Crim1, Cripto, Crispld1, Crlf3, Csde1, Csnk1a1, Csrp1, Cst6, Cstf2t, Cthrc1, Ctnnb1, Ctr9, Ctse, Ctsf, Ctsl, Ctso, Cttn, Ctu1, Cul1, Cul3, Cul4a, Cul5, Cuta, Cuzd1,
Cxcl12, Cxcl5, Cyb561, Cyb5a, Cyb5r1, Cyb5r2, Cyrib, Cytl1, Dars2, Daw1, Dazl, Dcaf11, Dcaf12l1, Dcaf12l2, Dcaf13, Dcaf17, Dchs1, Dclk1, Dcph1, Dctn1, Dctn6, Ddah1, Ddrgk1, Ddx59, Ddx6,
Decr1, Dedd, Dedd2, Depdc1b, Deptor, Derl2, Dgkd, Dhfr, Dhrs3, Dhx37, Diaph2, Diaph3, Dicer1, Dimt1, Dld, Dlg3, Dmac2l, Dmap1, Dmtf1, Dmxl1, Dnah5, Dnaja4, Dnajb14, Dnajb6, Dnajc10,
Dnajc15, Dnajc17, Dnajc2, Dnal1, Dnase2b, Dnm1l, Dnmt3b, Dock11, Dock2, Dpep3, Dph2, Dph6, Dpp7, Dppa2, Dppa4, Dpy19l4, Dpy30, Dpys, Dr1, Drc7, Dscc1, Dtd2, Dtx2, Dusp11, Dusp26,
Dut, Dynap, Dyrk1a, Eaf1, Ears2, Echdc1, Echdc2, Echdc3, Eci1, Eci3, Ecpas, Edrf1, Eed, Eef1akmt2, Eef1akmt4, Efemp1, Efr3a, Ehhadh, Eid3, Eif1ax, Eif1b, Eif2b5, Eif2s1, Eif3a, Eif3f,
Eif4e, Eif4e2, Eif4ebp1, Eif5, Elf3, Elk4, Ell3, Eloc, Elovl4, Elovl6, Elovl7, Emc2, Emc6, Emc9, Emd, Emilin2, Enpp1, Ensa, Epb41l2, Epb41l4b, Epcam, Epgn, Ephx3, Eps15, Eps8l1,
Erbb3, Erc1, Ercc6l, Ercc8, Erg28, Ergic2, Erich5, Ern1, Ero1a, Esco1, Esco2, Esrp1, Etaa1, Etnk1, Ets1, Ewsr1, Exoc2, Exosc3, Exosc9, F11r, F3, F8, Fabp3, Fabp5, Fads3,
Fahd1, Fahd2a, Faim, Fam111a, Fam120a, Fam162b, Fam221a, Fam24b, Fam3b, Fam53c, Fam72a, Fam8a1, Fam98a, Fan1, Fancb, Fanci, Far2, Fastkd5, Fbh1, Fbxl12, Fbxl5, Fbxo11, Fbxo21, Fbxo38, Fbxo5,
Fbxw5, Fech, Fgf12, Fgf13, Fgf2, Fgfr1op2, Fkbp11, Flot2, Flt3, Flvcr1, Fmnl2, Fnbp1l, Fnip1, Fnip2, Foxd3, Foxo4, Foxp1, Frg1, Fubp1, Fxyd5, Fyttd1, Fzd10, Gabarap, Gabarapl2, Gabbr1,
Gabrb3, Gabrg2, Gadd45gip1, Galnt14, Gas7, Gatad1, Gcdh, Gck, Gclc, Gcn1, Gcnt2, Gcsh, Gdf11, Gemin8, Gen1, Gfm1, Gfod2, Ggct, Gid4, Ginm1, Gkap1, Glb1l3, Gle1, Glod4, Glrx2,
Gls2, Glt8d1, Glud1, Gmds, Gna13, Gnai1, Gnai3, Gnas, Gnaz, Gnb1l, Gne, Gng10, Gnpnat1, Gnptab, Golga4, Golt1b, Gon4l, Gopc, Gorab, Gpalpp1, Gpbp1, Gpbp1l1, Gpkow, Gpr149, Gpr19,
Gpx8, Gramd1a, Grb14, Grhl1, Grhl3, Grip2, Grpr, Gsdmd, Gsk3a, Gsr, Gstm2, Gstm5, Gstm7, Gsto2, Gtf2a1, Gtf2a2, Gtf2f2, Gtf2h2, Gtf2h3, Gtpbp3, Gtpbp4, Gtpbp6, Gtpbp8, Hace1, Hacl1,
Hadhb, Hat1, Haus6, Hax1, Hccs, Hcfc1r1, Hdgfl3, Hdhd2, Henmt1, Herc6, Herpud1, Hexim1, Hey2, Hhex, Hikeshi, Hivep2, Hjv, Hmgb1, Hmgn1, Hmgn3, Hnrnpdl, Hnrnph2, Hoxc11, Hoxd13, Hpdl,
Hrk, Hs2st1, Hsd17b11, Hspa2, Hspa4, Hspb8, Htatip2, Htr2a, Hus1b, Iah1, Iars2, Ibtk, Ica1, Ice2, Ier3ip1, Ifi35, Ifih1, Ift57, Igsf1, Igsf5, Ikbip, Ikbkb, Il17re, Ildr1, Ing3,
Ing4, Inhbe, Inpp1, Insm1, Ints13, Ints2, Ints7, Iqcc, Iqgap1, Irak4, Irf2bp2, Irf2bpl, Irf4, Irf7, Isca1, Isg20, Itga6, Itgb1bp1, Itm2a, Itpa, Itsn2, Izumo2, Jade1, Jazf1, Jpt1,
Jpx, Kat14, Katnal2, Katnbl1, Kbtbd6, Kbtbd7, Kbtbd8, Kcnab1, Kcnd2, Kcng3, Kcnj14, Kcnk1, Kcnk12, Kcnk4, Kcns3, Kifbp, Kiz, Klf10, Klf9, Klhdc2, Klhl2, Klhl36, Klhl7, Klkb1, Kmt2d,
Kmt5a, Kmt5b, Kpna2, Ky, L1td1, Lactb, Lactb2, Lad1, Lamb1, Lamc2, Laptm4a, Larp1b, Larp4, Lasp1, Lctl, Lemd2, Leng1, Letmd1, Lgals2, Lgals3, Lgals8, Lgalsl2, Lhx4, Lin28b, Lin7c,
Llph, Lmbrd1, Loxhd1, Lpcat1, Lrat, Lrp8, Lrpap1, Lrr1, Lrrc34, Lrrc37, Lrrc40, Lrrc41, Lrrc58, Lrrc59, Lrrc61, Lrrfip2, Lsm5, Lsm6, Luc7l2, Luc7l3, Ly6g5c, Lypd5, Lypla1, Lyplal1, Lyrm4,
Lysmd2, Lysmd3, Mad2l1, Madd, Maff, Mageh1, Mak16, Mal2, Mall, Mamdc2, Mamstr, Man2b2, Manba, Manbal, Mansc1, Maoa, Map1lc3a, Map3k21, Map3k7, Map3k8, Map7, Mapk1, Mapk13, Mapkapk2, Marchf3,
Marchf5, Mars1, Mars2, Marveld3, Mastl, Mat2b, Matn2, Mboat1, Mbp, Mcl1, Mcts1, Mcu, Mcub, Mdga2, Me1, Med11, Med16, Med21, Med23, Med31, Med7, Med9, Megf10, Meiob, Men1,
Mettl1, Mettl18, Mettl21a, Mettl23, Mfn1, Mgam, Mib2, Mid1ip1, Mideas, Mif4gd, Mipol1, Mir296, Mis18a, Mis18bp1, Mitf, Mkln1, Mlf1, Mlkl, Mllt10, Mlph, Mmp24, Mnat1, Mns1, Mob1b, Mob4,
Mocs1, Mpc1, Mphosph10, Mphosph6, Mpp1, Mppe1, Mpped2, Mpst, Mpv17, Mpv17l, Mrap2, Mrm2, Mrpl1, Mrpl13, Mrpl16, Mrpl17, Mrpl19, Mrpl21, Mrpl3, Mrpl30, Mrpl32, Mrpl42, Mrpl47, Mrpl50, Mrps12,
Mrps16, Mrps18a, Mrps25, Mrps35, Mrps7, Mrrf, Mrs2, Msh2, Msto1, Mtch2, Mtdh, Mtfr2, Mthfd1, Mthfd2, Mthfs, Mtln, Mtmr11, Mtres1, Mtrf1, Mtus2, Mtx2, Mtx3, Muc16, Muc4, Musk,
Mvb12b, Mx2, Mxra7, Mycn, Mylip, Mynn, Myo10, Myo1b, Mzt1, Naa16, Naa25, Naa30, Naa35, Naa50, Nabp1, Nampt, Nanog, Ncbp1, Ncbp2, Ndufa5, Ndufaf1, Ndufaf4, Ndufaf5, Ndufaf6, Ndufaf7,
Ndufc2, Ndufv3, Necab1, Nedd4, Nefh, Neto1, Nfe2l3, Nfil3, Ngb, Nhlh2, Nipbl, Nit2, Nkap, Nlk, Nlrp2, Nmd3, Nme2, Nmi, Nmnat2, Nmnat3, Nmrk2, Nmt1, Nmu, Nnt, Nol4l,
Nol7, Nop16, Nop2, Nop58, Norad, Noxo1, Nptn, Npy, Nqo2, Nr1i2, Nr2c1, Nr5a2, Nrn1l, Nsrp1, Nsun2, Nsun7, Nt5c2, Nt5dc1, Ntmt1, Ntng1, Nudcd1, Nudcd2, Nudt10, Nudt15, Nudt9,
Nuf2, Nufip2, Numb, Nup107, Nup35, Nup43, Nup50, Nup54, Nxt2, Nyap1, Obi1, Oma1, Oplah, Orc5, Ormdl1, Osbpl10, Osbpl1a, Osbpl8, Osgin2, Ostf1, Otof, Otud6b, Ovol2, Oxct1, Oxtr,
P2ry10, Pacrg, Pah, Paip2, Pak1ip1, Papln, Papss1, Pard6a, Pard6b, Parn, Parp12, Parp14, Patj, Pbk, Pbp2, Pcbp4, Pcdha2, Pcdha3, Pcdhb13, Pcdhb16, Pcdhb18, Pcdhb19, Pcdhb2, Pcdhb3, Pcdhb7,
Pcgf6, Pcmtd1, Pcna, Pcsk9, Pdcd10, Pdcd2, Pde6d, Pdha1, Pdha2, Pdpn, Pdzd4, Pecr, Per3, Perp, Pes1, Pex11a, Pfdn2, Pfkfb2, Pfkm, Pgam5, Pgap2, Pheta2, Phf11c, Phf14, Phf19,
Phf23, Phf3, Pias2, Pick1, Pigk, Pigm, Pigw, Pik3c3, Pim2, Piwil2, Pkib, Pkn1, Pknox1, Pkp3, Pla2g10, Pla2g12a, Plaa, Plaat3, Plag1, Plb1, Pld3, Pld5, Plekha2, Plekha5, Plekhf1,
Plekhf2, Plekhg5, Plekhh3, Plin2, Plp1, Plpp1, Plpp2, Plpp3, Plppr4, Pls1, Pmaip1, Pmpcb, Pms1, Pms2, Pno1, Pnpla8, Poc1b, Pofut4, Polg2, Poli, Polr1e, Polr2h, Polr2j, Polr2k, Polr3f,
Polr3g, Pon3, Pop4, Ppcs, Pphln1, Ppic, Ppm1b, Ppm1d, Ppm1h, Ppp1r12b, Ppp1r13b, Ppp1r15b, Ppp1r16a, Ppp2r2b, Ppp2r3a, Ppp2r5c, Ppp3ca, Ppp4r2, Ppp5c, Pqbp1, Prdm4, Prelid3b, Prepl, Prkar1a, Prkci,
Prkcz, Prnp, Proca1, Prom2, Prpf38a, Prps2, Prr15l, Prrg3, Prss8, Psat1, Psd3, Psip1, Psma3, Psma4, Psmb10, Psmb8, Psmb9, Psmc3ip, Psmc5, Psmc6, Psmd10, Psmd13, Psmd5, Psmd8, Psme1,
Pspc1, Psph, Psrc1, Ptgr1, Ptma, Ptpn2, Ptprg, Ptrhd1, Pus7l, Pwp2, Pwwp2a, Pxdn, Pygl, Qpct, Qrich1, Qser1, Qtrt2, R3hdm1, Rab17, Rab21, Rab24, Rab2a, Rab35, Rab39b, Rab4a,
Rab5a, Rab8b, Rabepk, Rabgap1l, Rabgef1, Rabggtb, Rad51, Ralbp1, Ralgapa1, Ran, Ranbp9, Rangrf, Rap1b, Rap2c, Rbbp4, Rbbp7, Rbm25, Rbm26, Rbm33, Rbm46, Rbm7, Rbmx, Rbmxl1, Rcn3, Rdh11,
Rec8, Repin1, Resf1, Rev1, Rfc1, Rfc4, Rfc5, Rftn1, Rfx1, Rfxap, Rgn, Rgs10, Rhd, Rhebl1, Ric8b, Rida, Rilpl1, Riok1, Riox1, Ripk3, Rln1, Rnf114, Rnf125, Rnf126, Rnf138rt1,
Rnf141, Rnf149, Rnf167, Rnf213, Rnf44, Rnls, Rnpc3, Robo1, Rpgr, Rpia, Rpl13, Rpl14, Rpl23, Rpl37a, Rpl39l, Rpl5, Rpl7, Rpl7a, Rprml, Rps26, Rps27a, Rpsa, Rrn3, Rsl24d1, Rsrc2,
Rsrp1, Rsu1, Rtca, Rtl5, Rtn4ip1, Rufy3, Rxrb, S100pbp, Sack1f, Sacm1l, Samd8, Sap25, Sap30l, Sar1a, Sass6, Sbds, Sbf2, Scap, Sccpdh, Scfd2, Scg3, Scg5, Scgb3a2, Scnn1g, Sdc2,
Sdhd, Sec11c, Sec14l4, Sec24a, Sec24b, Selenop, Selenot, Sema3b, Senp2, Senp7, Sephs2, Septin7, Serinc3, Serp1, Serpini1, Set, Setdb2, Sf3a1, Sfpq, Sgcb, Sgk1, Sgk3, Sgtb, Sh2d1a, Sh3gl2,
Sh3yl1, Shank2, Shfl, Shld2, Shmt1, Shoc2, Siae, Sigirr, Sik3, Sipa1, Sipa1l1, Sirpa, Ska3, Skil, Slain1, Slc12a8, Slc13a3, Slc16a10, Slc17a9, Slc18b1, Slc24a2, Slc25a10, Slc25a14, Slc25a17, Slc25a19,
Slc25a28, Slc26a9, Slc27a3, Slc30a5, Slc35a3, Slc35d3, Slc35f2, Slc37a1, Slc38a4, Slc38a6, Slc38a9, Slc39a10, Slc3a2, Slc41a3, Slc45a2, Slc72a1, Slc7a1, Slc8b1, Slc9a6, Slf1, Slk, Slmap, Sltm, Smad2, Smad5,
Smarca5, Smc3, Smg5, Smg8, Smim12, Smim14, Smim7, Smn1, Smpdl3b, Smu1, Snap23, Snapin, Snf8, Snip1, Snn, Snord34, Snrk, Snrpd2, Sntb1, Snurf, Snw1, Snx14, Snx25, Snx27, Snx32,
Snx6, Sohlh2, Sorbs1, Sox15, Sp110, Sp3, Sp4, Spast, Spats2l, Specc1, Spef2, Spink5, Spint1, Spint2, Spns1, Spopl, Spp1, Spry2, Spry4, Sptlc1, Sptssb, Sqstm1, Sri, Srpk1, Srpk2,
Srrd, Srsf1, Srsf11, Srsf3, Srsf6, Ss18, Ssr2, Ssr3, St6gal1, St7, St7l, St8sia5, Stag2, Stom, Strap, Strn, Stx12, Stx3, Suco, Suds3, Sumf1, Sumo1, Sumo2, Sumo3, Svopl,
Syap1, Syf2, Syne4, Syt11, Syt15, Tacstd2, Tada1, Taf1b, Taf1d, Taf4b, Taf6l, Taf9, Tap1, Tatdn1, Tbc1d16, Tbce, Tcea1, Tceal8, Tceal9, Tcp1, Tdp2, Tead1, Tead3, Terf1, Tex101,
Tex14, Tfdp2, Tfe3, Tgs1, Thap1, Thoc3, Thsd7a, Thumpd1, Thumpd2, Thumpd3, Tial1, Ticam1, Timcc, Timm22, Timm23, Timm8b, Tjp2, Tm2d1, Tm6sf1, Tm9sf3, Tma16, Tmed1, Tmed2, Tmed7, Tmem106b,
Tmem120a, Tmem125, Tmem161b, Tmem165, Tmem179, Tmem263, Tmem47, Tmem64, Tmem67, Tmem68, Tmem8b, Tmem9b, Tmlhe, Tmod3, Tmprss2, Tmtc3, Tmub2, Tmx1, Tnfrsf13c, Tnfrsf8, Tnfsf11, Tnnt2, Tnpo1, Togaram1, Tomm5,
Tox3, Tpd52l2, Tprkb, Traf3ip2, Traf5, Trak1, Tram1l1, Trappc10, Trappc11, Trappc2b, Trappc6b, Trdmt1, Trim12a, Trim23, Trim35, Trim36, Trim54, Trim6, Trmt1, Trmt1l, Trmt6, Trmt9b, Trpm4, Trps1, Tsc1,
Tsen15, Tsen34, Tshz3, Tsn, Tspan12, Tspan13, Tspan33, Tspan4, Tspan7, Tspyl5, Ttc23, Ttc27, Ttc32, Ttc39c, Ttc9c, Ttf2, Tuba4a, Tubd1, Tube1, Tubg1, Tubg2, Tusc1, Tvp23b, Txndc9, Txnl1,
Txnrd2, Tyw2, U2af1, Uap1, Uba2, Uba3, Uba5, Uba6, Ubac2, Ube2d1, Ube2d3, Ube2g2, Ube2j2, Ube2l6, Ube2q2, Ube2t, Ubiad1, Ubr5, Ubxn8, Uevld, Ufm1, Ugp2, Unc13b, Unc13c, Unc45a,
Uqcrb, Uri1, Uso1, Usp1, Usp12, Usp25, Usp28, Usp32, Usp33, Usp44, Usp46, Usp8, Utp15, Utp18, Utp20, Vamp1, Vamp4, Vamp5, Vcp, Vps11, Vps13a, Vps35l, Vps36, Vps37a, Vps4b,
Vps50, Vsnl1, Vti1b, Wapl, Wars2, Washc4, Wdhd1, Wdr11, Wdr3, Wdr33, Wdr4, Wdr44, Wdr74, Wipf3, Wipi1, Wsb2, Wtap, Xkr6, Xpot, Xrcc4, Yaf2, Yars2, Yes1, Yif1a, Yif1b,
Yipf2, Yipf4, Yipf5, Yrdc, Ythdc1, Ywhaz, Yy1, Zbp1, Zbtb11, Zbtb14, Zbtb2, Zbtb3, Zbtb44, Zbtb8os, Zc2hc1c, Zc3h8, Zcchc10, Zdhhc19, Zdhhc2, Zdhhc22, Zdhhc23, Zfand1, Zfand6, Zfp1, Zfp3,
Zfp36, Zfp42, Zfr, Zgpat, Zic3, Znhit3, Zp3, Zrsr2-ps1, Zscan10, Zscan2, Zscan29, Zswim1, Zswim3, Zw10, Zwilch, Zwint, Zzz3

Study: GSE22651
